# Indacaterol (maleate)_HepG2/C3A

Organism: Homo sapiens
Source: Harmonizome dataset Tahoe Therapeutics Tahoe 100M Perturbation Atlas
Set type: drug perturbation
Association: gene-drug perturbation associations by differential expression of gene following drug perturbation
Measurement: gene expression by RNA-seq

Indacaterol (maleate) perturbation in HepG2/C3A cell line (Tahoe Therapeutics)

Increased expression (100):
ERRFI1, IGF2, FNDC3B, SERPINA1, NEDD9, INSIG2, JMJD1C, NEDD4L, ELL2, GOLGA4, FHIP1A, DSPP, DTNA, PTBP3, VEGFA, VPS54, ITPR2, PLOD2, KDM7A, KIF1B, ERO1A, BNIP3, RPS6KA3, RYBP, HIVEP2,
WDR45B, PRAG1, PEG3, MXI1, KTN1, ZMYM2, FAM13A, FTH1, BHLHE40, QKI, UACA, ZNF292, PHYHIPL, KMT2C, ESYT2, GRK3, MYO1B, WDFY2, MALT1, SCARB1, NAMPT, PSME4, SLC11A2, TPST1, RICTOR,
CRY1, DENND4A, RBM33, FKTN, CYTH1, BTAF1, TRA2A, NDRG1, MLLT10, CHKA, NGLY1, PCGF5, HELZ, EIF3A, USP47, RBPJ, UBA6, WAC, PDHX, PHF21A, RLF, TPD52, ROBO1, RSRC2, TUT4,
EGLN1, CCNL1, SLC7A2, SBF2, SPAG9, PPP1R13B, DYRK1A, CNOT2, PTTG1IP, TNS1, RAB6A, NPEPPS, ANKRD10, MTUS1, TOP2A, TNFAIP3, DPM1, RNF19A, PPP2R5E, LYZ, WWC1, DLC1, RAPGEF1, CD109, PPP2R2A

Decreased expression (100):
- SERPINA3 (serpin family A member 3)
- ENO1 (enolase 1)
- RPS27A (ribosomal protein S27a)
- APOB (apolipoprotein B)
- FN1 (fibronectin 1)
- ITGA2 (integrin subunit alpha 2)
- GPC3 (glypican 3)
- UBC (ubiquitin C)
- MT2A (metallothionein 2A)
- TPT1 (tumor protein, translationally-controlled 1)
- IGFBP1 (insulin like growth factor binding protein 1)
- GAPDH (glyceraldehyde-3-phosphate dehydrogenase)
- TM4SF1 (transmembrane 4 L six family member 1)
- RPS24 (ribosomal protein S24)
- RERE (arginine-glutamic acid dipeptide repeats)
- TMSB10 (thymosin beta 10)
- HSPA5 (heat shock protein family A (Hsp70) member 5)
- SVIL (supervillin)
- HSP90AB1 (heat shock protein 90 alpha family class B member 1)
- RPL23 (ribosomal protein L23)
- RPL11 (ribosomal protein L11)
- LOC112694756 (uncharaterized LOC112694756)
- SERPINE1 (serpin family E member 1)
- RPL37A (ribosomal protein L37a)
- RPLP1 (ribosomal protein lateral stalk subunit P1)
- RPS12 (ribosomal protein S12)
- AKAP12 (A-kinase anchoring protein 12)
- CTNNA1 (catenin alpha 1)
- SLC38A2 (solute carrier family 38 member 2)
- HSP90B1 (heat shock protein 90 beta family member 1)
- CFB (complement factor B)
- NKD1 (NKD inhibitor of Wnt signaling pathway 1)
- RPS8 (ribosomal protein S8)
- NAP1L1 (nucleosome assembly protein 1 like 1)
- FBF1 (Fas binding factor 1)
- SMAD3 (SMAD family member 3)
- JUN (Jun proto-oncogene, AP-1 transcription factor subunit)
- EEF2 (eukaryotic translation elongation factor 2)
- RPLP2 (ribosomal protein lateral stalk subunit P2)
- AHNAK (AHNAK nucleoprotein)
- FAM107B (family with sequence similarity 107 member B)
- FAT1 (FAT atypical cadherin 1)
- MRTFA (myocardin related transcription factor A)
- NPM1 (nucleophosmin 1)
- ATP1B1 (ATPase Na+/K+ transporting subunit beta 1)
- PTMA (prothymosin alpha)
- RNF213 (ring finger protein 213)
- ABTB3 (ankyrin repeat and BTB domain containing 3)
- ATXN1 (ataxin 1)
- PARD3 (par-3 family cell polarity regulator)
- EIF2AK2 (eukaryotic translation initiation factor 2 alpha kinase 2)
- DNAH17 (dynein axonemal heavy chain 17)
- BCL2L1 (BCL2 like 1)
- HNRNPA2B1 (heterogeneous nuclear ribonucleoprotein A2/B1)
- DHRS3 (dehydrogenase/reductase 3)
- RPL9 (ribosomal protein L9)
- TNFSF14 (TNF superfamily member 14)
- HNRNPH1 (heterogeneous nuclear ribonucleoprotein H1)
- ASPH (aspartate beta-hydroxylase)
- KRT8 (keratin 8)
- RIGI (RNA sensor RIG-I)
- ISG15 (ISG15 ubiquitin like modifier)
- RPS29 (ribosomal protein S29)
- ITGB1 (integrin subunit beta 1)
- UBASH3B (ubiquitin associated and SH3 domain containing B)
- MCL1 (MCL1 apoptosis regulator, BCL2 family member)
- RACK1 (receptor for activated C kinase 1)
- RRBP1 (ribosome binding protein 1)
- RPL36A (ribosomal protein L36a)
- SPATS2L (spermatogenesis associated serine rich 2 like)
- VCL (vinculin)
- AMBP (alpha-1-microglobulin/bikunin precursor)
- PTPRF (protein tyrosine phosphatase receptor type F)
- RPL35A (ribosomal protein L35a)
- ZFAND3 (zinc finger AN1-type containing 3)
- ANKRD1 (ankyrin repeat domain 1)
- RPS19 (ribosomal protein S19)
- EEF1A1 (eukaryotic translation elongation factor 1 alpha 1)
- MYH9 (myosin heavy chain 9)
- ACTG1 (actin gamma 1)
- STAT1 (signal transducer and activator of transcription 1)
- APOE (apolipoprotein E)
- EIF4A1 (eukaryotic translation initiation factor 4A1)
- TIMP1 (TIMP metallopeptidase inhibitor 1)
- RPS13 (ribosomal protein S13)
- RPL12 (ribosomal protein L12)
- LRMDA (leucine rich melanocyte differentiation associated)
- IFI6 (interferon alpha inducible protein 6)
- PKM (pyruvate kinase M1/2)
- GPC6 (glypican 6)
- CALR (calreticulin)
- DDX5 (DEAD-box helicase 5)
- RPL38 (ribosomal protein L38)
- EHBP1 (EH domain binding protein 1)
- DCBLD2 (discoidin, CUB and LCCL domain containing 2)
- CTNNB1 (catenin beta 1)
- RPL26 (ribosomal protein L26)
- ACTN4 (actinin alpha 4)
- ZMYND8 (zinc finger MYND-type containing 8)
- VMP1 (vacuole membrane protein 1)
